Organism: Homo sapiens
Source: Harmonizome dataset CM4AI KOLF21J CRISPRi Gene Perturbation Atlas
Set type: gene perturbation
Association: gene-gene perturbation associations by differential expression of gene A following perturbation of gene B
Measurement: gene expression by RNA-seq

Increased expression (207):
COL11A2, APOBEC3H, BEAN1, ASTL, TEX19, GPRC5A, FAM229A, ZPLD1, SLC7A9, PCDHB9, EIF3CL, PIWIL3, TLR4, NHLRC1, LYRM1, HTRA4, SSTR3, KCNE4, KHDC3L, LRRN4, LRRC10B, DNAI7, LGALS12, MEIKIN, LOC112694756,
SPAAR, DRP2, ECE2, RHOJ, FPR3, VWA5B2, RFX6, FOXL1, UCN, PTK6, NTRK1, RNF151, FAM131C, IZUMO1, COX7A1, NPPC, BSND, SCN2B, ADGB, CEP295NL, SULT1A4, SLC22A13, PAX8, CASP5, UNC13C,
CRB1, ZEB2, NEU4, MAGEA4, KLRK1, OAS2, KLHL33, MTNR1B, ARMCX5-GPRASP2, RAB36, CSNK2A2IP, MIOX, TRIM31, SLC2A2, SPI1, LTB4R2, MCHR1, ERVW-1, H1-6, ELOA2, STPG3, CPHXL, MDFIC2, C1orf232, CIMIP7,
HTR3B, GATA2, LTB, MAP1LC3C, CLDN2, VSX2, THPO, CLIP4, PTP4A1, STXBP6, C1orf162, IFNL3, RASAL3, CDKN2C, CDKN2A, SASH3, ABHD10, PLEK2, ZAR1L, PRG4, CIMIP2A, ADGRA1, PLA2G4D, MUC16, MAPK11,
EPO, POTEE, VTCN1, RGCC, GH2, DEFB134, GCM2, TMEM86B, NAT16, HLA-DQA2, TRPM8, ZBED6, ITGB2, NPBWR1, CPZ, DKK4, CST5, AQP3, CXCR5, LCNL1, PTGIR, CYP1A1, CDHR5, CH25H, CSF2RB,
FNDC9, EBF2, WFDC6, ART1, PMP2, GOLGA6A, AMN, ATP6V0D2, GALP, ADAM18, HOXB1, CLDN34, DRC7, SYT5, BOLA2, MB, EPHB3, ALPP, GRIFIN, LVRN, HLA-DQB2, TNFSF4, CFH, ISLR2, OPALIN,
GHRH, FCAR, ANKRD55, TSPYL6, NT5C1A, TMPRSS13, FRMPD1, AMDHD1, PADI1, CTSS, RBBP8NL, IRX4, DKK2, GALNT5, RGS8, PSG9, ANGPTL6, SLC10A4, TBX6, RXYLT1, CCNH, RNH1, SMPDL3A, FBXO33, RWDD3,
MTCH2, RRH, CNOT3, TRMT61A, CAMK1D, MAN1B1, UBE2L6, KCNK12, GNAL, RASEF, NALCN, CEP83, FAAP100, ARAP1, C2orf68, CCNE2, COP1, NCAPD3, PTGES3, NDUFB8, SNAPIN, FAM110A, EIF6, MUS81, GSS,
REXO2, ANGPTL1, SDHAF4, DRAP1, G2E3, PSMA3, NMB

Decreased expression (123):
PTGER4, SPTB, LDLRAD2, MLANA, ZNF213, DLL4, STX6, SPINK13, SP6, ZBTB37, CSP2, SLC22A9, GPRC5D, ANGPTL7, NSG1, C10orf90, APOL1, KMO, HSPB2, RHCE, PTGER2, SHQ1, TRIM39, WNT9B, VCX3A,
GSC, NPFF, C6orf118, DNAI2, ELAVL1, ABCC9, CHRND, SLC46A3, PON1, PAX6, PCDHGB7, TNR, GET4, C10orf105, ZNF835, STIM1, GCNT7, TAPBPL, WFDC8, UPK1A, LRRC3, TDRD10, MORN5, KRTCAP2, VAT1L,
ICMT, AVL9, SESN1, ANPEP, SREK1, TCL1A, CORO1A, IGF1R, KMT2A, ZNF695, LUZP1, FMNL3, FGF2, THAP6, DNPEP, LYPD1, SHLD3, BMP8A, GTF3C1, MTPAP, ATF7, NEXMIF, PINLYP, CTSB, PTPRR,
IL20RB, FCGBP, AP5B1, FAM133B, CTDNEP1, SWT1, GRHL1, KLHL9, CLIP1, MVB12B, INTS12, SLC35F1, MED20, ATP12A, AHCYL1, CSNK1G1, CLUH, RPS6KB2, TCERG1, BAG4, KDM6A, VWCE, GUF1, EPPK1, KATNAL1,
VAMP3, AKAP12, SPRED1, TRIM13, ETFDH, RRP12, WDR89, C12orf42, C2CD4D, C4orf51, ABCC2, CNRIP1, ACMSD, STC1, SLC35F4, NFE2L1, AHRR, ISG20L2, NAP1L1, ZNF577, CA10, FOXN2, ZNF20

Set: RCC2
regulator of chromosome condensation 2.  (NCBI Entrez Gene Database, 55920)
